Organism: Homo sapiens
Source: Enrichr library Disease Perturbations from GEO
Set type: genes differentially expressed in disease samples or models against controls
Resource: http://www.ncbi.nlm.nih.gov/geo/

Up-regulated or higher (316):
AADAC ABCD3 ABHD2 ABLIM1 ACADVL ACBD3 ADD3 ADGRG2 AGR2 AGR3 AKR1B10 AKR1C3 ALDH2 ALDH9A1 ANG ANKRD22 ANKRD36B ANXA10 ANXA2 ANXA3 ARF4 ARL6IP1 ARPC2 ARPC3 ASAP2
ATP1B1 ATP5F1E ATP5ME ATP5MK ATP8B1 B2M BACE2 BLNK BMI1 BZW2 C19orf33 C2CD5 CA2 CA9 CALM2 CAPN2 CAPN8 CAPN9 CCNG1 CD164 CD24 CD55 CD63 CDC42BPA CDCA7L
CFL1 CHMP5 CKAP4 CLDN18 CLIC1 CMBL CMTM4 COL16A1 COX4I1 COX6A1 COX6B1 COX7A2 COX8A COXFA4 COXFA4L3 CSTA CTSE CUTA CYAT1 CYP2C18 CYP3A5 CYSTM1 DCAF6 DDX17 DENND11
DNAJC1 EDEM3 EDF1 EEF1A1 EEF1A1P9 ELF3 EPCAM EPRS1 ERCC5 F11R F3 F5 FABP5 FAM107B FAM114A1 FAM3B FAU FCGBP FMO5 FMOD FOXQ1 FXYD3 GALNT12 GALNT3 GALNT7
GATA6-AS1 GKN1 GKN2 GLUL GMDS GNPAT GPRC5A GPX2 H3P6 H4C3 HACD3 HDAC1 HEPACAM2 HLA-A HMGB1 HMGN3 HSP90AA1 HSPA1A HUWE1 IER3 IFI27 IGHG2 IGK IGKC IGLL3P
INAVA JTB KCNE3 KCNK1 KDELR2 KHDC4 KLF4 KLHDC2 KRT18 KRTCAP2 LAMB3 LASP1 LCN2 LEFTY1 LGALS3 LGALS4 LIMA1 LINC00261 LIPH LOC100286909 LOC100507328 LYPD6B LYZ MAGED1 MAL2
MALAT1 MAP3K5 MARVELD2 MECOM MGAT5 MGST2 MGST3 MKNK2 MLPH MRPS21 MSMB MT-CO1 MT-CO2 MT-ND2 MT-ND3 MT-ND4 MT-ND6 MUC1 MUC13 MUC5AC MUC6 MUCL3 MYL6 NACA4P NBPF15
NDUFA1 NDUFA6 NDUFAB1 NDUFB2 NDUFS2 NDUFS5 NDUFS6 NEAT1 NET1 NOP58 NQO1 NTS OAT OCIAD2 PABPC3 PGC PHYH PIGR PIK3C2B PLA2G10 PLAC8 PLEK2 PLS1 PPCS PPIA
PROM1 PRR34-AS1 PRR4 PTP4A2 PTPRK PTPRO PTTG1IP QARS RAB13 RAB1A RAB25 RAB27A RAB27B RASSF6 REG4 RHOBTB1 RHPN2 RNASE4 RNF128 RPL10A RPL12 RPL13 RPL19 RPL23 RPL23A
RPL24 RPL34 RPL36AL RPL37A RPL38 RPL39 RPL41 RPLP0 RPLP1 RPS11 RPS14P3 RPS18 RPS20 RPS21 RPS23 RPS25 RPS27 RPS27L RPS29 RPS3 RPS4X RPS6 RPS8 S100A6 S100P
SAT1 SCGB2A1 SCP2 SDC4 SEC31A SFN SH3BGRL2 SH3RF1 SIDT2 SLC25A25-AS1 SLC35A1 SLC39A11 SLC40A1 SLC6A14 SMIM24 SMIM31 SNRPG SOD1 SOSTDC1 SOX9 SPINK1 SPINK4 SPINT2 SRI ST6GALNAC1
STK39 SULT1C2 SUMO2 SYTL2 TAX1BP3 TCIM TFF1 TFF2 TFF3 TM4SF1 TM9SF3 TMA7 TMBIM4 TMBIM6 TMC5 TMCO1 TMSB10 TMSB4X TPT1 TSPAN13 TSPAN8 TSPO TST TSTD1 TUBB2A
TUFT1 TXNDC5 TXNIP UAP1 UBA52 UBB UBE4A UFC1 UGCG UGT2B15 UQCRC1 VSIG1 VSIG2 XIST ZDHHC7 ZNF185

Down-regulated or lower (283):
ABAT, ACTA2, ADH1B, AMIGO2, AMY1A, ANP32B, ANXA4, APOD, APOLD1, AQP8, ASPN, ATP1B3, BEX1, BEX3, BEX5, BGN, BNIP3, C11orf96, C1S, C3, C6, C7, CALD1, CAV1, CCDC80,
CCN1, CCN2, CD81, CD99, CEBPB, CEL, CELA2A, CELA2B, CELA3A, CELA3B, CELP, CFC1, CFH, CFHR1, CHGB, CHN1, CHRDL1, CHSY1, CLPS, CNIH1, COL14A1, COL15A1, COL1A1, COL1A2, COL3A1,
COL4A1, COL4A2, COL5A2, COL6A3, COL8A1, COLEC11, COX7A2L, CPA1, CPA2, CPB1, CPE, CRIM1, CRISP3, CRISPLD2, CSGALNACT2, CSRP2, CTHRC1, CTRB1, CTRB2, CTRC, CTRL, CTSK, CUZD1, CXCR4, CYBRD1,
CYP1B1, DCN, DDHD2, DDIT4, DEGS1, DKK3, DPYSL2, DUSP1, EEF1G, EFEMP1, EGR1, EIF1, EIF3CL, EIF3E, EIF3F, EMP1, EPB41L4A-AS1, ERO1B, ERP27, ERRFI1, ETS1, FAM174A, FBN1, FERMT2, FGL1,
FKBP5, FN1, FRMD6, FSTL1, FTH1, FTL, GASK1B, GBE1, GCG, GJA1, GNAS, GNG10, GOLGA8H, GP2, GPNMB, HIF1A, HLA-DRA, HLA-DRB1, HLA-DRB3, HLA-DRB5, HMGN2, HTRA1, IAPP, IFITM2, IFITM3,
IGFBP3, IGFBP7, IL1R1, IMPA2, INHBA, INS, IRF2BPL, ITGAV, ITGB1, ITGBL1, ITM2B, KCTD12, KLF10, KLK1, LAMB1, LBR, LDHA, LDHB, LGALS1, LGALS2, LHFPL6, LOC100505584, LOC100509635, LOC100510649, LTBP1,
LUM, MAFB, MAN1A1, MEIS2, MGP, MMP1, MMP7, MORF4L1, MT1E, MT1F, MT1H, MT1HL1, MT1X, MT2A, MXRA5, MXRA7, MYH10, NAP1L1, NAP1L5, NEXN, NNMT, NPTN, NUAK1, OGN, OLFM4,
OLFML3, PALLD, PALM2AKAP2, PAM, PCDH17, PDGFC, PDGFRA, PDK4, PDLIM1, PFN2, PLA2G1B, PLPP1, PLS3, PLSCR4, PNLIP, PNLIPRP1, PNLIPRP2, PPT1, PPY, PRDX4, PRNP, PROS1, PRSS1, PRSS2, PRSS23,
PRSS3, PRSS3P2, PTGER4, RARRES2, RASD1, REG1A, REG1B, REG3A, REG3G, RGL1, RGS1, RGS2, RGS5, RNASE1, RPF2, RPL29, RPL3, RPL35, RPL6, RPL7A, RPL8, RPL9, RPS13, RPS17, RPS2,
RPS4Y1, RPS5, RTN4, SAMHD1, SCG5, SDCBP, SEC61B, SELENOP, SEPTIN11, SERPINA3, SERPINE2, SERPINF1, SERPING1, SERPINI2, SFRP2, SFRP4, SLC25A5, SLC25A6, SLC30A8, SLIT2, SPARC, SPARCL1, SPCS2P4, SPP1, SRGN,
SRPX, SST, STOM, SULF1, SYBU, SYCN, TCEAL4, TCF4, TDP2, TGFBR3, THBS2, THBS4, TIMP1, TIMP2, TIMP3, TMED6, TMEM100, TMEM123, TMEM45A, TMEM97, TMT1A, TOB1, TRAM1, TTR, TUBA1A,
TUSC1, VCAM1, VCAN, VIM, YWHAG, YWHAQ, ZEB1, ZNF423

Gene set: pancreatic intraductal papillary-mucinous adenoma DOID-7851 human GSE19650 sample 608
Study: GSE19650
